# LJP006 HME1 3H-GSK-1904529A-0.37

Organism: Homo sapiens
Source: Enrichr library LINCS L1000 Chem Pert
Set type: genes differentially expressed after treatment with a drug or compound
Resource: https://clue.io/

Up-regulated or higher (39):
- TMT1A (thiol methyltransferase 1A)
- IRS2 (insulin receptor substrate 2)
- DHRS3 (dehydrogenase/reductase 3)
- CEACAM6 (CEA cell adhesion molecule 6)
- GPX3 (glutathione peroxidase 3)
- ID2 (inhibitor of DNA binding 2)
- LGALS8 (galectin 8)
- TNFSF10 (TNF superfamily member 10)
- HNRNPL (heterogeneous nuclear ribonucleoprotein L)
- VSIG4 (V-set and immunoglobulin domain containing 4)
- EPHB2 (EPH receptor B2)
- SLC1A3 (solute carrier family 1 member 3)
- LY6E (lymphocyte antigen 6 family member E)
- TMEM47 (transmembrane protein 47)
- KLK11 (kallikrein related peptidase 11)
- CSRP2 (cysteine and glycine rich protein 2)
- ITGAM (integrin subunit alpha M)
- MAP7 (microtubule associated protein 7)
- HBB (hemoglobin subunit beta)
- PLA2G2A (phospholipase A2 group IIA)
- TXNIP (thioredoxin interacting protein)
- TSC22D3 (TSC22 domain family member 3)
- CLEC2B (C-type lectin domain family 2 member B)
- CCNG2 (cyclin G2)
- CEBPD (CCAAT enhancer binding protein delta)
- OAS3 (2'-5'-oligoadenylate synthetase 3)
- OAS1 (2'-5'-oligoadenylate synthetase 1)
- CD163 (CD163 molecule)
- NT5E (5'-nucleotidase ecto)
- NMU (neuromedin U)
- EIF5A (eukaryotic translation initiation factor 5A)
- KLK10 (kallikrein related peptidase 10)
- ITM2A (integral membrane protein 2A)
- CD14 (CD14 molecule)
- ABHD4 (abhydrolase domain containing 4, N-acyl phospholipase B)
- CASP10 (caspase 10)
- IFI6 (interferon alpha inducible protein 6)
- SPOCK1 (SPARC (osteonectin), cwcv and kazal like domains proteoglycan 1)
- EMX2 (empty spiracles homeobox 2)

Down-regulated or lower (17):
CCNE2, CDC25A, DUSP2, GTPBP4, IL1B, MAP2K3, MAT2A, NQO1, PPIF, PTGS2, PUS7, RRS1, SLC25A32, THBS1, TXNDC9, XIST, YTHDF1
